Organism: Homo sapiens
Source: Harmonizome dataset Tahoe Therapeutics Tahoe 100M Perturbation Atlas
Set type: drug perturbation
Association: gene-drug perturbation associations by differential expression of gene following drug perturbation
Measurement: gene expression by RNA-seq

Increased expression (100):
- GBE1 (1,4-alpha-glucan branching enzyme 1)
- ERRFI1 (ERBB receptor feedback inhibitor 1)
- HSPA5 (heat shock protein family A (Hsp70) member 5)
- EFNA5 (ephrin A5)
- PARD3 (par-3 family cell polarity regulator)
- SETD5 (SET domain containing 5)
- TAX1BP1 (Tax1 binding protein 1)
- RPS2 (ribosomal protein S2)
- CSNK1A1 (casein kinase 1 alpha 1)
- AVL9 (AVL9 cell migration associated)
- RABGEF1 (RAB guanine nucleotide exchange factor 1)
- ANKRD17 (ankyrin repeat domain 17)
- HSPD1 (heat shock protein family D (Hsp60) member 1)
- PEAK1 (pseudopodium enriched atypical kinase 1)
- AUH (AU RNA binding methylglutaconyl-CoA hydratase)
- PTGES2 (prostaglandin E synthase 2)
- RAB7A (RAB7A, member RAS oncogene family)
- PLOD2 (procollagen-lysine,2-oxoglutarate 5-dioxygenase 2)
- RAP1A (RAP1A, member of RAS oncogene family)
- TPM3 (tropomyosin 3)
- YWHAE (tyrosine 3-monooxygenase/tryptophan 5-monooxygenase activation protein epsilon)
- VIRMA (vir like m6A methyltransferase associated)
- BRWD3 (bromodomain and WD repeat domain containing 3)
- UBR2 (ubiquitin protein ligase E3 component n-recognin 2)
- HSP90AB1 (heat shock protein 90 alpha family class B member 1)
- ITCH (itchy E3 ubiquitin protein ligase)
- RHEB (Ras homolog, mTORC1 binding)
- RPS8 (ribosomal protein S8)
- MGAT5 (alpha-1,6-mannosylglycoprotein 6-beta-N-acetylglucosaminyltransferase)
- TBC1D23 (TBC1 domain family member 23)
- TAS2R14 (taste 2 receptor member 14)
- RPL34 (ribosomal protein L34)
- YEATS2 (YEATS domain containing 2)
- SERINC1 (serine incorporator 1)
- RNF145 (ring finger protein 145)
- ITGA2 (integrin subunit alpha 2)
- RNF24 (ring finger protein 24)
- RCOR1 (REST corepressor 1)
- PTPN12 (protein tyrosine phosphatase non-receptor type 12)
- KDM3A (lysine demethylase 3A)
- TMEM165 (transmembrane protein 165)
- RPS3 (ribosomal protein S3)
- DSCAM (DS cell adhesion molecule)
- GOLGB1 (golgin B1)
- RPL9 (ribosomal protein L9)
- ACBD3 (acyl-CoA binding domain containing 3)
- MBNL1 (muscleblind like splicing regulator 1)
- SMAD3 (SMAD family member 3)
- PUM2 (pumilio RNA binding family member 2)
- OSBPL9 (oxysterol binding protein like 9)
- GMPS (guanosine monophosphate synthase)
- TOP1 (DNA topoisomerase I)
- RSAD2 (radical S-adenosyl methionine domain containing 2)
- EPS8 (EGFR pathway substrate 8, signaling adaptor)
- MICU1 (mitochondrial calcium uptake 1)
- SETD2 (SET domain containing 2, histone lysine methyltransferase)
- PPP2R2D (protein phosphatase 2 regulatory subunit Bdelta)
- BDP1 (BDP1 general transcription factor IIIB subunit)
- BACE2 (beta-secretase 2)
- KDM7A (lysine demethylase 7A)
- PDCD6IP (programmed cell death 6 interacting protein)
- HDAC8 (histone deacetylase 8)
- DHX15 (DEAH-box helicase 15)
- NACA (nascent polypeptide associated complex subunit alpha)
- RORA (RAR related orphan receptor A)
- CDK13 (cyclin dependent kinase 13)
- MALT1 (MALT1 paracaspase)
- MNAT1 (MNAT1 component of CDK activating kinase)
- ACVR1 (activin A receptor type 1)
- BRD7 (bromodomain containing 7)
- NEDD4 (NEDD4 E3 ubiquitin protein ligase)
- CAB39 (calcium binding protein 39)
- EIF4G3 (eukaryotic translation initiation factor 4 gamma 3)
- SUPT5H (SPT5 homolog, DSIF elongation factor subunit)
- ADD3 (adducin 3)
- BIRC6 (baculoviral IAP repeat containing 6)
- AP2A2 (adaptor related protein complex 2 subunit alpha 2)
- RPS12 (ribosomal protein S12)
- PPP6R3 (protein phosphatase 6 regulatory subunit 3)
- MAPK8 (mitogen-activated protein kinase 8)
- RBMS3 (RNA binding motif single stranded interacting protein 3)
- FHIP1A (FHF complex subunit HOOK interacting protein 1A)
- PDXDC1 (pyridoxal dependent decarboxylase domain containing 1)
- TAF1 (TATA-box binding protein associated factor 1)
- AKAP12 (A-kinase anchoring protein 12)
- RNF38 (ring finger protein 38)
- HELZ (helicase with zinc finger)
- DCBLD2 (discoidin, CUB and LCCL domain containing 2)
- NKTR (natural killer cell triggering receptor)
- C12orf75 (chromosome 12 open reading frame 75)
- LAMB1 (laminin subunit beta 1)
- PLCB1 (phospholipase C beta 1)
- COASY (Coenzyme A synthase)
- RPL23A (ribosomal protein L23a)
- RPL21 (ribosomal protein L21)
- CDH11 (cadherin 11)
- SMYD3 (SET and MYND domain containing 3)
- ARB2A (ARB2 cotranscriptional regulator A)
- ARPP19 (cAMP regulated phosphoprotein 19)
- TMEM263 (transmembrane protein 263)

Decreased expression (100):
GAPDH, COL6A3, MT2A, HLA-B, TMSB10, TGFBI, SERPINE1, MAP1B, LOX, B2M, VIM, TIMP3, SDC4, ZC3HAV1, SPARC, FTH1, LGALS1, NAMPT, ADM, STC1, PDIA3, SEC31A, NRXN3, ESYT2, HOOK2,
MARCKS, HYCC1, ERO1A, SOD2, ECE1, ZKSCAN1, PKM, HLA-C, COL6A1, PNRC1, SPAG9, POTEF, ANKHD1, PHLDA1, CXCL8, CRIM1, HIP1, NR3C1, PLOD1, CALD1, CAV1, RPL11, UBC, FNDC3A, NDRG1,
ADAM9, QKI, INSIG2, MYH9, TPM4, CADM1, ITGA3, CHD9, ZMYND8, ENO1, CYLD, BSG, KMT2C, ZNF292, LMAN1, CALM2, GPC6, ITGB1, HDAC9, TAGLN2, F3, FNDC3B, WASHC4, NFAT5, AP2B1,
CLIC4, CD99, SCARB2, MRTFA, TTC3, AKAP9, ARFGEF1, CREBBP, PDPK1, PTTG1IP, AP1G1, MATR3, PRPF8, IQGAP1, ESCO1, PAIP2, RYBP, YIPF5, YBX1, CCNI, ALCAM, RBPJ, MAP4K5, CD44, EGR1

Gene set: Procainamide (hydrochloride)_SW 1088
Procainamide (hydrochloride) perturbation in SW 1088 cell line (Tahoe Therapeutics)
